CPC011 A549 24H-fluticasone propionate-10.0
Homo sapiens, Enrichr library LINCS L1000 Chem Pert

Set type: genes differentially expressed after treatment with a drug or compound
Resource: https://clue.io/

Up-regulated or higher (103):
- ARPC2 (actin related protein 2/3 complex subunit 2)
- ARHGAP25 (Rho GTPase activating protein 25)
- SMYD3 (SET and MYND domain containing 3)
- AMT (aminomethyltransferase)
- HCN2 (hyperpolarization activated cyclic nucleotide gated potassium and sodium channel 2)
- KIF1B (kinesin family member 1B)
- ABHD2 (abhydrolase domain containing 2, acylglycerol lipase)
- ANP32A (acidic nuclear phosphoprotein 32 family member A)
- ATF4 (activating transcription factor 4)
- ASCL3 (achaete-scute family bHLH transcription factor 3)
- CCDC59 (coiled-coil domain containing 59)
- FLT1 (fms related receptor tyrosine kinase 1)
- ZNF816 (zinc finger protein 816)
- CD58 (CD58 molecule)
- ATP6V0E1 (ATPase H+ transporting V0 subunit e1)
- CYTH1 (cytohesin 1)
- ADA (adenosine deaminase)
- ARFIP1 (ARF interacting protein 1)
- RTF2 (replication termination factor 2)
- RRN3 (RNA polymerase I transcription factor RRN3)
- B9D2 (B9 domain containing 2)
- PRCP (prolylcarboxypeptidase)
- APOBEC3B (apolipoprotein B mRNA editing enzyme catalytic subunit 3B)
- AMZ2 (archaelysin family metallopeptidase 2)
- ABCD3 (ATP binding cassette subfamily D member 3)
- BBS4 (Bardet-Biedl syndrome 4)
- BTBD2 (BTB domain containing 2)
- IL21R (interleukin 21 receptor)
- PIN1 (peptidylprolyl cis/trans isomerase, NIMA-interacting 1)
- AKR1C3 (aldo-keto reductase family 1 member C3)
- USP14 (ubiquitin specific peptidase 14)
- CD33 (CD33 molecule)
- BCAT2 (branched chain amino acid transaminase 2)
- BEND5 (BEN domain containing 5)
- DCAF6 (DDB1 and CUL4 associated factor 6)
- GBE1 (1,4-alpha-glucan branching enzyme 1)
- CDK13 (cyclin dependent kinase 13)
- FOSL1 (FOS like 1, AP-1 transcription factor subunit)
- BHMT2 (betaine--homocysteine S-methyltransferase 2)
- HS3ST3A1 (heparan sulfate-glucosamine 3-sulfotransferase 3A1)
- IL16 (interleukin 16)
- APOBEC3A (apolipoprotein B mRNA editing enzyme catalytic subunit 3A)
- CACNG5 (calcium voltage-gated channel auxiliary subunit gamma 5)
- ADAP1 (ArfGAP with dual PH domains 1)
- PGM5 (phosphoglucomutase 5)
- ATG9A (autophagy related 9A)
- RAD50 (RAD50 double strand break repair protein)
- ASIC2 (acid sensing ion channel subunit 2)
- AP1M2 (adaptor related protein complex 1 subunit mu 2)
- ACAA2 (acetyl-CoA acyltransferase 2)
- EAPP (E2F associated phosphoprotein)
- CCNB2 (cyclin B2)
- LGI1 (leucine rich glioma inactivated 1)
- CREBBP (CREB binding lysine acetyltransferase)
- SLC5A6 (solute carrier family 5 member 6)
- ADH5 (alcohol dehydrogenase 5 (class III), chi polypeptide)
- HDAC6 (histone deacetylase 6)
- DNASE2 (deoxyribonuclease 2, lysosomal)
- B4GALT7 (beta-1,4-galactosyltransferase 7)
- MAPKBP1 (mitogen-activated protein kinase binding protein 1)
- RASGRF1 (Ras protein specific guanine nucleotide releasing factor 1)
- HPCAL1 (hippocalcin like 1)
- MISP (mitotic spindle positioning)
- HK1 (hexokinase 1)
- TRIM13 (tripartite motif containing 13)
- CA4 (carbonic anhydrase 4)
- TATDN2 (TatD DNase domain containing 2)
- ZNF451 (zinc finger protein 451)
- CREB3L1 (cAMP responsive element binding protein 3 like 1)
- GLUL (glutamate-ammonia ligase)
- ZNF813 (zinc finger protein 813)
- LAP3 (leucine aminopeptidase 3)
- ADRA2A (adrenoceptor alpha 2A)
- ARID5B (AT-rich interaction domain 5B)
- SORBS3 (sorbin and SH3 domain containing 3)
- AGA (aspartylglucosaminidase)
- DYRK1B (dual specificity tyrosine phosphorylation regulated kinase 1B)
- C11orf71 (chromosome 11 open reading frame 71)
- GYPA (glycophorin A (MNS blood group))
- DDR2 (discoidin domain receptor tyrosine kinase 2)
- PPIL2 (peptidylprolyl isomerase like 2)
- BUB1 (BUB1 mitotic checkpoint serine/threonine kinase)
- BCAP29 (B cell receptor associated protein 29)
- APLNR (apelin receptor)
- ADRA2B (adrenoceptor alpha 2B)
- CYP1A2 (cytochrome P450 family 1 subfamily A member 2)
- COPZ1 (coat protein complex I subunit zeta 1)
- COLGALT2 (collagen beta(1-O)galactosyltransferase 2)
- TIPARP (TCDD inducible poly(ADP-ribose) polymerase)
- CASP6 (caspase 6)
- CLDN18 (claudin 18)
- CAPZA2 (capping actin protein of muscle Z-line subunit alpha 2)
- ADM (adrenomedullin)
- PPFIBP2 (PPFIB scaffold protein 2)
- DYNLL1 (dynein light chain LC8-type 1)
- AURKA (aurora kinase A)
- NOL3 (nucleolar protein 3)
- ATP2B1 (ATPase plasma membrane Ca2+ transporting 1)
- CCHCR1 (coiled-coil alpha-helical rod protein 1)
- LEPR (leptin receptor)
- DPH2 (diphthamide biosynthesis 2)
- ASB4 (ankyrin repeat and SOCS box containing 4)
- ADRA1A (adrenoceptor alpha 1A)

Down-regulated or lower (97):
- AAGAB (alpha and gamma adaptin binding protein)
- ABCA5 (ATP binding cassette subfamily A member 5)
- ABCA6 (ATP binding cassette subfamily A member 6)
- ABHD6 (abhydrolase domain containing 6, acylglycerol lipase)
- AGPAT3 (1-acylglycerol-3-phosphate O-acyltransferase 3)
- AGPAT4 (1-acylglycerol-3-phosphate O-acyltransferase 4)
- AGXT (alanine--glyoxylate aminotransferase)
- AKT1 (AKT serine/threonine kinase 1)
- ALX3 (ALX homeobox 3)
- ANKRA2 (ankyrin repeat family A member 2)
- AQP1 (aquaporin 1 (Colton blood group))
- ARHGAP35 (Rho GTPase activating protein 35)
- AZI2 (5-azacytidine induced 2)
- BCAR3 (BCAR3 adaptor protein, NSP family member)
- BET1 (Bet1 golgi vesicular membrane trafficking protein)
- BEX4 (brain expressed X-linked 4)
- BRD3OS (BRD3 opposite strand)
- BSPRY (B-box and SPRY domain containing)
- BTN2A2 (butyrophilin subfamily 2 member A2)
- CA14 (carbonic anhydrase 14)
- CALU (calumenin)
- CALY (calcyon neuron specific vesicular protein)
- CARMIL1 (capping protein regulator and myosin 1 linker 1)
- CCKAR (cholecystokinin A receptor)
- CCNC (cyclin C)
- CCND2 (cyclin D2)
- CD164 (CD164 molecule)
- CD55 (CD55 molecule (Cromer blood group))
- CD7 (CD7 molecule)
- CDK16 (cyclin dependent kinase 16)
- CDKN2D (cyclin dependent kinase inhibitor 2D)
- CHML (CHM like Rab escort protein)
- CMAS (cytidine monophosphate N-acetylneuraminic acid synthetase)
- COX7A2 (cytochrome c oxidase subunit 7A2)
- COX7B (cytochrome c oxidase subunit 7B)
- CRBN (cereblon)
- CREB1 (cAMP responsive element binding protein 1)
- CYP3A43 (cytochrome P450 family 3 subfamily A member 43)
- DICER1 (dicer 1, ribonuclease III)
- EPHB2 (EPH receptor B2)
- ERVMER34-1 (endogenous retrovirus group MER34 member 1, envelope)
- F7 (coagulation factor VII)
- FAM149A (family with sequence similarity 149 member A)
- FASTKD1 (FASTK mitochondrial RNA regulator 1)
- FDFT1 (farnesyl-diphosphate farnesyltransferase 1)
- FGA (fibrinogen alpha chain)
- FMO5 (flavin containing dimethylaniline monoxygenase 5)
- GABRP (gamma-aminobutyric acid type A receptor subunit pi)
- GOLGA2 (golgin A2)
- GPRASP3 (G protein-coupled receptor associated sorting protein family member 3)
- GRM4 (glutamate metabotropic receptor 4)
- HDC (histidine decarboxylase)
- HSPG2 (heparan sulfate proteoglycan 2)
- HSPH1 (heat shock protein family H (Hsp110) member 1)
- HUNK (hormonally up-regulated Neu-associated kinase)
- HUS1 (HUS1 checkpoint clamp component)
- IDUA (alpha-L-iduronidase)
- IGF1R (insulin like growth factor 1 receptor)
- IGFBP6 (insulin like growth factor binding protein 6)
- IGLV6-57 (immunoglobulin lambda variable 6-57)
- IL17RC (interleukin 17 receptor C)
- IL27RA (interleukin 27 receptor subunit alpha)
- KCNJ12 (potassium inwardly rectifying channel subfamily J member 12)
- KCNS3 (potassium voltage-gated channel modifier subfamily S member 3)
- KDELR2 (KDEL endoplasmic reticulum protein retention receptor 2)
- LDLRAP1 (low density lipoprotein receptor adaptor protein 1)
- MARS1 (methionyl-tRNA synthetase 1)
- MELK (maternal embryonic leucine zipper kinase)
- MVB12B (multivesicular body subunit 12B)
- NOS3 (nitric oxide synthase 3)
- NOX4 (NADPH oxidase 4)
- NPR2 (natriuretic peptide receptor 2)
- NR2E3 (nuclear receptor subfamily 2 group E member 3)
- NR3C1 (nuclear receptor subfamily 3 group C member 1)
- OGDH (oxoglutarate dehydrogenase)
- PLPBP (pyridoxal phosphate binding protein)
- PMAIP1 (phorbol-12-myristate-13-acetate-induced protein 1)
- PPP6R1 (protein phosphatase 6 regulatory subunit 1)
- PROS1 (protein S)
- PRPF18 (pre-mRNA processing factor 18)
- PTBP2 (polypyrimidine tract binding protein 2)
- PTPRC (protein tyrosine phosphatase receptor type C)
- RAC2 (Rac family small GTPase 2)
- SERPINA6 (serpin family A member 6)
- SH3BP5 (SH3 domain binding protein 5)
- SLC29A1 (solute carrier family 29 member 1 (Augustine blood group))
- SMC4 (structural maintenance of chromosomes 4)
- SYNRG (synergin gamma)
- TP53BP2 (tumor protein p53 binding protein 2)
- ULK2 (unc-51 like autophagy activating kinase 2)
- XBP1 (X-box binding protein 1)
- YME1L1 (YME1 like 1 ATPase)
- ZNF33B (zinc finger protein 33B)
- ZNF783 (zinc finger protein 783)
- ZNF79 (zinc finger protein 79)
- ZNHIT2 (zinc finger HIT-type containing 2)
- ZNHIT6 (zinc finger HIT-type containing 6)
